# CPC008 A549 6H-BRD-K70917163-10.0

Organism: Homo sapiens
Source: Enrichr library LINCS L1000 Chem Pert
Set type: genes differentially expressed after treatment with a drug or compound
Resource: https://clue.io/

Up-regulated or higher (128):
ACOX3, ACTG1, ADSL, AFF1, AIRIM, AKR1C2, ALAS1, ALDH7A1, ANGEL2, ANKRA2, AP1S1, ATAD2, ATP2B2, ATP6V0A2, ATXN10, ATXN2L, BEX4, BIRC2, BMP3, BNIP3, BRCA2, C2CD2L, C6orf62, CA12, CALCRL,
CAMK2B, CARD8, CBLL1, CCDC91, CCKBR, CCNA1, CCNA2, CCNC, CD8B, CDKN2A, CDS2, CGA, CLEC4A, CNOT3, CNOT8, COCH, COL18A1, COL1A1, CREG1, CRH, CRISP1, CSNK1G2, DDX27, DENND1B, DENND5B,
DHRS12, DLEC1, DNMT3L, DRD1, DSN1, DST, DUSP7, ELK1, EPOR, F7, FAM182B, FBXO24, FGF14, GADD45A, GHR, GNAI2, GTF2H3, H2AX, HADHA, HERC6, HMOX2, HSPH1, IFT81, IGHM, ITGB3,
ITGB4, ITPR2, ITSN1, KCNF1, KCNJ12, KCNK10, KHDRBS3, LHCGR, MAP3K4, MELK, NFIB, NOLC1, NOTCH1, NPBWR2, NPY, NR2F6, NR4A3, NRF1, P4HTM, PAGR1, PATJ, PKIG, PKLR, PLPBP, PNLIPRP2,
POGLUT2, POU3F2, PPP1R14B, PRY, PSG3, RELB, RETREG2, RNH1, SCRN1, SLCO5A1, SPIDR, ST3GAL6, TCP11L1, TEDC2, TGM2, TRPM3, VCAM1, XK, ZNF586, ZNF783, ZNF821, ZNF83, ZNF862, ZNF91, ZNHIT2,
ZSCAN32, ZSCAN5A, ZWILCH

Down-regulated or lower (118):
AASDHPPT, ADM, AGER, AIMP2, AK2, AKR1C1, ALDH3A2, ALX3, ARHGAP25, ARHGEF17, ARIH2, ASMT, ATP5MG, ATP6V1C1, ATRAID, B3GALT1, BAHCC1, BCR, BIN1, BLK, BMP6, BRF2, BTG3, BUB1, CACFD1,
CACNA1I, CALM1, CALML5, CALU, CALY, CASKIN2, CCL18, CCL5, CD207, CDH10, CDHR1, CDK10, CDK5RAP3, CDKN1C, CHD3, CHL1, CHPF2, CLEC4M, CLEC7A, CLN3, CREB1, CRHR2, CSPG5, CTRL, CYP4B1,
DAXX, DDX28, DDX3X, DGKA, DMAC2L, DMP1, ECEL1, EHMT1, ELF5, EP300, ERAP1, ERGIC3, ERLIN1, EYA2, FAM32A, FDFT1, FKBP4, FTSJ1, GABRR2, GAPDH, GAS2, GATA1, GNA11, GNPDA1, GPR137,
H3C8, HAX1, HLA-DMA, HLA-DRA, HS3ST1, HYOU1, IL21R, IL4R, ING4, INPP1, JMJD6, KDELR2, LINC01565, LOC1720, LPGAT1, LYRM1, MAPKAPK2, NOP14-AS1, NOSIP, PCLAF, PCM1, PPWD1, PRDX6, PRKAR1B, PRR15L,
PUS7L, RAC2, RFX5, SESN1, SGF29, SH3BP5, SPEN, TMCO1, TMEM258, TNFRSF4, TSKU, TSPAN4, TSSK2, URI1, USP14, XBP1, ZNF148, ZNF232
